Set: RMC-6236_LS 180
Species: Homo sapiens
Database: Harmonizome dataset Tahoe Therapeutics Tahoe 100M Perturbation Atlas
Description: RMC-6236 perturbation in LS 180 cell line (Tahoe Therapeutics)
Set type: drug perturbation
Association: gene-drug perturbation associations by differential expression of gene following drug perturbation
Measurement: gene expression by RNA-seq

Increased expression (100):
- FTH1 (ferritin heavy chain 1)
- HSP90AA1 (heat shock protein 90 alpha family class A member 1)
- SLC12A2 (solute carrier family 12 member 2)
- LMO7 (LIM domain 7)
- LOC102724023 (glutamine amidotransferase class 1 domain containing 3B)
- TIPARP (TCDD inducible poly(ADP-ribose) polymerase)
- ATP1B1 (ATPase Na+/K+ transporting subunit beta 1)
- FAT1 (FAT atypical cadherin 1)
- KLF5 (KLF transcription factor 5)
- HSPA8 (heat shock protein family A (Hsp70) member 8)
- MYO1E (myosin IE)
- PPP1R15A (protein phosphatase 1 regulatory subunit 15A)
- CRIM1 (cysteine rich transmembrane BMP regulator 1)
- HSP90AB1 (heat shock protein 90 alpha family class B member 1)
- CD55 (CD55 molecule (Cromer blood group))
- LGR4 (leucine rich repeat containing G protein-coupled receptor 4)
- AFF1 (ALF transcription elongation factor 1)
- SORL1 (sortilin related receptor 1)
- LGALS3 (galectin 3)
- UNC13B (unc-13 homolog B)
- PELI1 (pellino E3 ubiquitin protein ligase 1)
- EGFR (epidermal growth factor receptor)
- PTPRK (protein tyrosine phosphatase receptor type K)
- GAREM1 (GRB2 associated regulator of MAPK1 subtype 1)
- SIM2 (SIM bHLH transcription factor 2)
- MARCHF3 (membrane associated ring-CH-type finger 3)
- PPP3CA (protein phosphatase 3 catalytic subunit alpha)
- TGFBR3 (transforming growth factor beta receptor 3)
- IFIT2 (interferon induced protein with tetratricopeptide repeats 2)
- MUC13 (mucin 13, cell surface associated)
- SLC5A3 (solute carrier family 5 member 3)
- ZFP36L2 (ZFP36 like 2 zinc finger CCCH-type)
- DNAJA1 (DnaJ heat shock protein family (Hsp40) member A1)
- DSPP (dentin sialophosphoprotein)
- SMAD2 (SMAD family member 2)
- SOX9 (SRY-box transcription factor 9)
- EPHB2 (EPH receptor B2)
- SPTBN1 (spectrin beta, non-erythrocytic 1)
- TMC5 (transmembrane channel like 5)
- RPS2 (ribosomal protein S2)
- SAMD5 (sterile alpha motif domain containing 5)
- HDAC2 (histone deacetylase 2)
- NEBL (nebulette)
- DNAJC5 (DnaJ heat shock protein family (Hsp40) member C5)
- SLC1A1 (solute carrier family 1 member 1)
- PDE4D (phosphodiesterase 4D)
- SOX4 (SRY-box transcription factor 4)
- SYNE2 (spectrin repeat containing nuclear envelope protein 2)
- AXIN2 (axin 2)
- STC2 (stanniocalcin 2)
- FOSB (FosB proto-oncogene, AP-1 transcription factor subunit)
- NAB1 (NGFI-A binding protein 1)
- EEF2 (eukaryotic translation elongation factor 2)
- PDE10A (phosphodiesterase 10A)
- RPS7 (ribosomal protein S7)
- VCAN (versican)
- RNF217 (ring finger protein 217)
- ERRFI1 (ERBB receptor feedback inhibitor 1)
- NDFIP2 (Nedd4 family interacting protein 2)
- SRRM2 (serine/arginine repetitive matrix 2)
- TMSB4X (thymosin beta 4 X-linked)
- TPM3 (tropomyosin 3)
- SPTAN1 (spectrin alpha, non-erythrocytic 1)
- NABP1 (nucleic acid binding protein 1)
- PARD3B (par-3 family cell polarity regulator beta)
- GDA (guanine deaminase)
- TFAP2A (transcription factor AP-2 alpha)
- BIRC3 (baculoviral IAP repeat containing 3)
- HBEGF (heparin binding EGF like growth factor)
- CYP1B1 (cytochrome P450 family 1 subfamily B member 1)
- GALNT5 (polypeptide N-acetylgalactosaminyltransferase 5)
- SON (SON DNA and RNA binding protein)
- WEE1 (WEE1 G2 checkpoint kinase)
- RPS3A (ribosomal protein S3A)
- LGR5 (leucine rich repeat containing G protein-coupled receptor 5)
- EEF1A1 (eukaryotic translation elongation factor 1 alpha 1)
- WHRN (whirlin)
- CDX2 (caudal type homeobox 2)
- PTPRB (protein tyrosine phosphatase receptor type B)
- EXT1 (exostosin glycosyltransferase 1)
- CDH17 (cadherin 17)
- NFKBIA (NFKB inhibitor alpha)
- TBC1D8 (TBC1 domain family member 8)
- RPS18 (ribosomal protein S18)
- ARRDC3 (arrestin domain containing 3)
- IFIH1 (interferon induced with helicase C domain 1)
- PRG2 (proteoglycan 2, pro eosinophil major basic protein)
- SDF4 (stromal cell derived factor 4)
- BBS9 (Bardet-Biedl syndrome 9)
- MACROD2 (mono-ADP ribosylhydrolase 2)
- TBX3 (T-box transcription factor 3)
- SERTAD2 (SERTA domain containing 2)
- CADPS2 (calcium dependent secretion activator 2)
- RPL3 (ribosomal protein L3)
- VEGFA (vascular endothelial growth factor A)
- AEBP2 (AE binding protein 2)
- AHNAK2 (AHNAK nucleoprotein 2)
- CAMSAP1 (calmodulin regulated spectrin associated protein 1)
- UGGT1 (UDP-glucose glycoprotein glucosyltransferase 1)
- FHIT (fragile histidine triad diadenosine triphosphatase)

Decreased expression (100):
- GAPDH (glyceraldehyde-3-phosphate dehydrogenase)
- PTMA (prothymosin alpha)
- HSPA5 (heat shock protein family A (Hsp70) member 5)
- TMSB10 (thymosin beta 10)
- MUC6 (mucin 6, oligomeric mucus/gel-forming (gene/pseudogene))
- RPS6 (ribosomal protein S6)
- NDRG1 (N-myc downstream regulated 1)
- GPRC5A (G protein-coupled receptor class C group 5 member A)
- ANXA2 (annexin A2)
- ACTN4 (actinin alpha 4)
- PABPC1 (poly(A) binding protein cytoplasmic 1)
- HSP90B1 (heat shock protein 90 beta family member 1)
- RNF43 (ring finger protein 43)
- TNFRSF10B (TNF receptor superfamily member 10b)
- TNS4 (tensin 4)
- GPHN (gephyrin)
- RPLP1 (ribosomal protein lateral stalk subunit P1)
- RPL35A (ribosomal protein L35a)
- VCL (vinculin)
- MDM2 (MDM2 proto-oncogene)
- PKM (pyruvate kinase M1/2)
- ITGA6 (integrin subunit alpha 6)
- SLC7A11 (solute carrier family 7 member 11)
- RPLP2 (ribosomal protein lateral stalk subunit P2)
- SCD (stearoyl-CoA desaturase)
- RAB1A (RAB1A, member RAS oncogene family)
- NPSR1 (neuropeptide S receptor 1)
- RPS19 (ribosomal protein S19)
- ZFAND3 (zinc finger AN1-type containing 3)
- DSCAM (DS cell adhesion molecule)
- RPS23 (ribosomal protein S23)
- PNISR (PNN interacting serine and arginine rich protein)
- RPL34 (ribosomal protein L34)
- EZR (ezrin)
- RBM39 (RNA binding motif protein 39)
- S100P (S100 calcium binding protein P)
- AGAP1 (ArfGAP with GTPase domain, ankyrin repeat and PH domain 1)
- RPL23 (ribosomal protein L23)
- VMP1 (vacuole membrane protein 1)
- AREG (amphiregulin)
- MED13L (mediator complex subunit 13L)
- PRELID2 (PRELI domain containing 2)
- S100A6 (S100 calcium binding protein A6)
- SETD5 (SET domain containing 5)
- INSIG1 (insulin induced gene 1)
- FAM13A (family with sequence similarity 13 member A)
- RPS24 (ribosomal protein S24)
- RPS29 (ribosomal protein S29)
- ACTG1 (actin gamma 1)
- ONECUT3 (one cut homeobox 3)
- FLNB (filamin B)
- ESYT2 (extended synaptotagmin 2)
- S100A10 (S100 calcium binding protein A10)
- RBPJ (recombination signal binding protein for immunoglobulin kappa J region)
- TPT1 (tumor protein, translationally-controlled 1)
- CD46 (CD46 molecule)
- NCOR1 (nuclear receptor corepressor 1)
- FTL (ferritin light chain)
- ANKRD11 (ankyrin repeat domain 11)
- S100A9 (S100 calcium binding protein A9)
- WAC (WW domain containing adaptor with coiled-coil)
- WDR45B (WD repeat domain 45B)
- ERO1A (endoplasmic reticulum oxidoreductase 1 alpha)
- RPS11 (ribosomal protein S11)
- UBA6 (ubiquitin like modifier activating enzyme 6)
- SREBF2 (sterol regulatory element binding transcription factor 2)
- GLG1 (golgi glycoprotein 1)
- EREG (epiregulin)
- SERPINB1 (serpin family B member 1)
- ZNF292 (zinc finger protein 292)
- RPS25 (ribosomal protein S25)
- RNF145 (ring finger protein 145)
- RAB3GAP1 (RAB3 GTPase activating protein catalytic subunit 1)
- HMGA1 (high mobility group AT-hook 1)
- RPL36 (ribosomal protein L36)
- KMT2E (lysine methyltransferase 2E (inactive))
- GOLGA4 (golgin A4)
- BIRC6 (baculoviral IAP repeat containing 6)
- P4HB (prolyl 4-hydroxylase subunit beta)
- OGA (O-GlcNAcase)
- PALLD (palladin, cytoskeletal associated protein)
- PPARG (peroxisome proliferator activated receptor gamma)
- RPL28 (ribosomal protein L28)
- RPL8 (ribosomal protein L8)
- KRT19 (keratin 19)
- MUC5AC (mucin 5AC, oligomeric mucus/gel-forming)
- ANKRD17 (ankyrin repeat domain 17)
- CADPS (calcium dependent secretion activator)
- NALF1 (NALCN channel auxiliary factor 1)
- PHLDA1 (pleckstrin homology like domain family A member 1)
- ITGB4 (integrin subunit beta 4)
- FNDC3B (fibronectin type III domain containing 3B)
- RPL27A (ribosomal protein L27a)
- GARS1 (glycyl-tRNA synthetase 1)
- POTEF (POTE ankyrin domain family member F)
- YWHAZ (tyrosine 3-monooxygenase/tryptophan 5-monooxygenase activation protein zeta)
- SBF2 (SET binding factor 2)
- SPAG9 (sperm associated antigen 9)
- MON2 (MON2 regulator of endosome-to-Golgi trafficking)
- APBB2 (amyloid beta precursor protein binding family B member 2)
